# TP53BP1

Organism: Homo sapiens
Source: CM4AI KOLF21J CRISPRi Gene Perturbation Atlas, Harmonizome

Up-regulated genes (241):
ABITRAM, ACKR2, ACOT4, ADAMDEC1, ADAMTS20, ADAMTSL5, ADD2, ADH1C, ADH7, ADTRP, AGXT2, ALDH2, ALDOB, ANKRD30B, ANO6, ARHGEF12, ASTL, ATOH8, ATP4B, ATP6V0D2, BHLHE23, BID, BPIFB1, CAP1, CASP4,
CATSPER3, CCDC17, CCDC62, CCN5, CCNA1, CD33, CDK11A, CELA3B, CFAP184, CHD7, CHRM1, CHRNA2, CHST5, CIMIP2B, CIMIP6, CLCA1, CLCA4, CLDN9, CMTM1, CMTM2, CNGA1, COG7, COG8, CPA4, CPB1,
CPHXL, CRHBP, CRTAM, CSF3R, CST7, CTBP1, CXorf58, CYBB, CYP2D6, CYP4A11, DEGS1, DENND5B, DEPDC4, DEPP1, DIAPH1, DMBX1, DOK2, DRC7, DRD1, DSC1, DYTN, EAPP, ERICH4, ERP27, ERVFRD-1,
EVPLL, FABP9, FAT4, FBXL2, FCN1, FERMT3, FEZF2, FMO2, GAMT, GATA2, GMIP, GNRH2, GOLGA6L7, GOLGA8M, GPR26, GPT, GTSE1, H2BC18, HAVCR1, HES2, HORMAD1, HSPA6, HSPB7, HTRA4, IFNK,
IL17RD, IL36R, ITGAM, JAML, KCNG4, KHDC3L, KIT, KLK15, KLK5, KRT20, KRTAP5-2, LAMB3, LCN9, LDB2, LENG9, LIPC, LOC112267897, LOC124909439, LRRC73, LVRN, LY6S, LYVE1, LYZ, MAB21L3, MAGEB17,
MAGED4B, MAMLD1, MAN1C1, MAP3K7CL, MAPKAPK5, MCHR1, MCIDAS, MEIG1, MLYCD, MPV17, MS4A4E, MSMB, MTSS2, MYBPC3, MYH8, MYO1G, NANOS2, NAT8, NCR2, NLRP5, NPBWR1, NPHS2, NR1H2, ODAPH, OR1C1,
OR2T8, ORAI1, OSGIN1, OTOP3, OXGR1, P2RX2, P2RX6, PCDHA7, PCDHB2, PDE6A, PDK4, PLA2G5, PLAAT2, PLGLB2, PLIN1, PPP1R14D, PRDM8, PRKCD, PRR29, PSORS1C1, RBM24, RCAN2, RDH16, RHBDD1, RNF183,
RTN4RL1, S100A7, SAMD9, SCG2, SCGB3A1, SCPPPQ1, SDCBP2, SDSL, SEC14L3, SELENOV, SERPINA10, SERPINB12, SERPINC1, SESN3, SIPA1L1, SIRT7, SIX3, SLC24A2, SLC36A3, SLC46A2, SLC6A20, SMARCE1, SMCO1, SMIM22, SMIM28,
SMIM35, SMIM40, SMIM5, SP7, SPATA31G1, SPINK6, SRD5A2, SRF, SSMEM1, SSTR1, SYTL2, TAS1R2, TDRD6, TERB2, TG, THBD, TMEM273, TMT1A, TNFSF15, TNIK, TPBGL, TPPP, TPSD1, TRIM45, TRIM7,
TRMT9B, TUBA4A, UBL3, UCHL3, VCX3A, VPS37D, VRK3, WDR37, WDR97, WEE2, ZAP70, ZBTB7C, ZNF556, ZNF593OS, ZNF98, ZPLD1
